Set: LJP008 PC3 24H-GSK-461364-0.12
Species: Homo sapiens
Database: Enrichr library LINCS L1000 Chem Pert
Set type: genes differentially expressed after treatment with a drug or compound
Resource: https://clue.io/

Up-regulated or higher (46):
ACLY, ADAM10, AFP, AMDHD2, ANPEP, ANXA3, AREG, CCN1, CDH1, CLPX, CXCL5, DAPK1, DDX21, DNAJC12, FGFBP1, G3BP1, HES1, IL1R2, ITGA6, JAG1, KLF4, KLK10, KLK11, KPNA2, KRT14,
LAMC2, LEF1, LYN, MAN1A1, NCALD, ODC1, PDLIM5, PEG10, PHLDA1, PLK1, PROM1, PRSS2, RBM47, RBPMS, RPS26, SDC2, SERPINA1, SPINK1, TUSC3, WDTC1, WFS1

Down-regulated or lower (57):
MPO DUSP6 HSD11B1 TARP MDK CFH MME TXNDC9 TMEM45A NOL3 HBB LOX CBR3 RPA3 NR1D2 PLBD1 CEP15 AZGP1 CYB5A S100P FBN1 WASHC4 ANK3 CTSG TCIM
SYNE2 MRPL19 SPAG4 DTL MELK RARRES2 HOXB2 IRS2 LXN DLD TRA2A MCM2 ECM2 CXCL8 EFS SEL1L3 IFRD2 CD36 ABCA8 KRT7 C4BPA LMO2 NUPR1 CXCL11 TFPI
KIAA0485 G0S2 PDZD2 PRKAR2B GATM CEMIP PCBP2
